vanoxerine-1625
Homo sapiens, Harmonizome dataset CMAP Signatures of Differentially Expressed Genes for Small Molecules

Set type: small molecule perturbation
Association: gene-small molecule associations by differential expression of gene following small molecule perturbation
Measurement: gene expression by microarray

Increased expression (97):
CD44 PIP4K2B PLCB2 RRBP1 TTC31 MAP4 PPP1R10 UNC45A PCM1 ATF7IP2 PLAC1 AXL ZMYND8 SLC25A22 GAB2 GHRHR GRK6 CYB561 DUS2 ZNHIT1 BPNT2 CRK ACOT11 RABGEF1 BICD1
TK2 GATA2 MYCL SYNJ2 PDCL TSC22D3 SETD4 RFX5 ZFYVE9 SULT1B1 CKB TM9SF4 SPN ZNF408 SRPRA SIRAL2 RTEL1 KIF23 TRMT2A EMD DDX31 DGCR2 POLD4 ZC3HAV1 NACA
ALG13 THTPA SUPT20H MTRF1L ZNF512B KIZ EMC1 SMAD3 RTL10 TBL1X RANBP9 NPTXR LRRC37A2 PCBD1 SEL1L3 NDRG2 RECQL4 ABCA11P BAD DDAH2 MBNL2 CYP27A1 NFKB2 ZNF710 SNX11
IGFLR1 UQCRB NOS1 LRRFIP2 TRAF1 LMNA DNAJC17 CHAF1A EDC3 SCYL3 CIZ1 OR7E47P EIF3L SPG7 CAMK2B GOLGA4 FASTK CCL2 DDR1 NDE1 CAPN10 APH1B

Decreased expression (100):
LBR, TSC1, TUBA3D, IL4R, VPS54, SLC17A9, RRP1, ERCC2, MICB, ERMP1, DGLUCY, TRIM28, EDEM1, PIK3R5, RESF1, LTBR, APOBR, CORO2A, CD74, IFIT1, RGL2, TSPAN14, PLAG1, DNAJB14, DNAJB6,
PLEKHM2, PAFAH1B3, YEATS4, DDX41, FTH1P5, MTG1, CHRNB2, ELMO1, QTRT2, SAC3D1, DNAJC1, ANKRD27, DPP3, MAVS, PTCD1, CNNM3, RBM47, CDC25B, HARS1, TXLNA, ILKAP, TESK2, ZSCAN9, YIPF3, XRCC1,
OPN3, NUP58, PWP2, USP8, LOC642236, MAPKAP1, ERAL1, CISH, CRIPT, DEXI, NUBP1, ABHD3, ORC1, CCDC47, TINF2, USB1, PTOV1, TMEM14A, CTDP1, MAN2B2, ADGRA3, COMMD10, GPATCH2, CARHSP1, KCTD15,
MT1HL1, MSL2, S100A9, PKD2, AP1G1, CHRNA6, FBXL4, DSN1, PTGS2, AGL, SLC7A7, PAK1IP1, SELP, TSC22D1, TAF4B, AKT1, NCKAP1L, NAA50, ZNF91, SASH3, FAM174C, DMXL1, KCTD5, CDC7, PRPF3
